Set: CPC012 HT29 6H-BRD-K90446118-10.0
Species: Homo sapiens
Database: Enrichr library LINCS L1000 Chem Pert
Set type: genes differentially expressed after treatment with a drug or compound
Resource: https://clue.io/

Up-regulated or higher (21):
CACTIN CAPZA2 ATP2B2 C6orf62 HIF3A GPER1 G6PC2 DSG2 CYP3A43 CD320 DNAH9 AKR1C1 KLF3-AS1 C2orf72 ATP6V0E1 BATF CRB1 GGA2 SMARCD2 CDC14B HLTF

Down-regulated or lower (24):
- AFF1 (ALF transcription elongation factor 1)
- PRDM5 (PR/SET domain 5)
- CSK (C-terminal Src kinase)
- KDM4B (lysine demethylase 4B)
- ZKSCAN4 (zinc finger with KRAB and SCAN domains 4)
- COPS7B (COP9 signalosome subunit 7B)
- GRK6 (G protein-coupled receptor kinase 6)
- IGFBP1 (insulin like growth factor binding protein 1)
- ATXN2L (ataxin 2 like)
- CD7 (CD7 molecule)
- NEU2 (neuraminidase 2)
- GMNN (geminin DNA replication inhibitor)
- LIN7A (lin-7 cell polarity scaffold A)
- ANO10 (anoctamin 10)
- TGM3 (transglutaminase 3)
- CPOX (coproporphyrinogen oxidase)
- ABCF2 (ATP binding cassette subfamily F member 2)
- SMC3 (structural maintenance of chromosomes 3)
- ACTL7A (actin like 7A)
- BEX4 (brain expressed X-linked 4)
- CUL4B (cullin 4B)
- DDX28 (DEAD-box helicase 28)
- KNL1 (kinetochore scaffold 1)
- AGXT (alanine--glyoxylate aminotransferase)
